Organism: Homo sapiens
Source: Harmonizome dataset Tahoe Therapeutics Tahoe 100M Perturbation Atlas
Set type: drug perturbation
Association: gene-drug perturbation associations by differential expression of gene following drug perturbation
Measurement: gene expression by RNA-seq

Increased expression (100):
- IGFBP3 (insulin like growth factor binding protein 3)
- HIVEP3 (HIVEP zinc finger 3)
- IGFBP5 (insulin like growth factor binding protein 5)
- FMN1 (formin 1)
- AKAP12 (A-kinase anchoring protein 12)
- DCBLD2 (discoidin, CUB and LCCL domain containing 2)
- ASPH (aspartate beta-hydroxylase)
- HSP90AB1 (heat shock protein 90 alpha family class B member 1)
- APLP2 (amyloid beta precursor like protein 2)
- SETBP1 (SET binding protein 1)
- PITPNC1 (phosphatidylinositol transfer protein cytoplasmic 1)
- PPFIBP1 (PPFIB scaffold protein 1)
- ZYX (zyxin)
- PHC2 (polyhomeotic homolog 2)
- KTN1 (kinectin 1)
- TPR (translocated promoter region, nuclear basket protein)
- SFTPA2 (surfactant protein A2)
- MYH9 (myosin heavy chain 9)
- FMNL2 (formin like 2)
- SLC2A3 (solute carrier family 2 member 3)
- HIVEP2 (HIVEP zinc finger 2)
- VCL (vinculin)
- MT2A (metallothionein 2A)
- ACTN1 (actinin alpha 1)
- GPC6 (glypican 6)
- MACF1 (microtubule actin crosslinking factor 1)
- ITPR1 (inositol 1,4,5-trisphosphate receptor type 1)
- MSN (moesin)
- BHLHE40 (basic helix-loop-helix family member e40)
- WWTR1 (WW domain containing transcription regulator 1)
- GOLGB1 (golgin B1)
- VMP1 (vacuole membrane protein 1)
- HNRNPA2B1 (heterogeneous nuclear ribonucleoprotein A2/B1)
- DST (dystonin)
- ITPR2 (inositol 1,4,5-trisphosphate receptor type 2)
- PPFIA4 (PPFI scaffold protein A4)
- TIMP3 (TIMP metallopeptidase inhibitor 3)
- ESYT2 (extended synaptotagmin 2)
- STAT3 (signal transducer and activator of transcription 3)
- CEMIP2 (cell migration inducing hyaluronidase 2)
- ZSWIM6 (zinc finger SWIM-type containing 6)
- KHDRBS3 (KH RNA binding domain containing, signal transduction associated 3)
- IFRD1 (interferon related developmental regulator 1)
- TMF1 (TATA element modulatory factor 1)
- PDLIM5 (PDZ and LIM domain 5)
- MDGA2 (MAM domain containing glycosylphosphatidylinositol anchor 2)
- SDC2 (syndecan 2)
- FLNB (filamin B)
- NPM1 (nucleophosmin 1)
- CENPF (centromere protein F)
- BRIP1 (BRCA1 interacting DNA helicase 1)
- GLS2 (glutaminase 2)
- AFDN (afadin, adherens junction formation factor)
- ERRFI1 (ERBB receptor feedback inhibitor 1)
- TLE4 (TLE family member 4, transcriptional corepressor)
- DYNC1H1 (dynein cytoplasmic 1 heavy chain 1)
- BNIP3 (BCL2 interacting protein 3)
- BRD2 (bromodomain containing 2)
- PTGS2 (prostaglandin-endoperoxide synthase 2)
- ABL2 (ABL proto-oncogene 2, non-receptor tyrosine kinase)
- KDM3A (lysine demethylase 3A)
- MCL1 (MCL1 apoptosis regulator, BCL2 family member)
- UBR5 (ubiquitin protein ligase E3 component n-recognin 5)
- NFE2L1 (NFE2 like bZIP transcription factor 1)
- SND1 (staphylococcal nuclease and tudor domain containing 1)
- ANKRD12 (ankyrin repeat domain 12)
- PPP1R15A (protein phosphatase 1 regulatory subunit 15A)
- PDIA4 (protein disulfide isomerase family A member 4)
- PRELID2 (PRELI domain containing 2)
- EIF4G2 (eukaryotic translation initiation factor 4 gamma 2)
- GBE1 (1,4-alpha-glucan branching enzyme 1)
- AKAP9 (A-kinase anchoring protein 9)
- SRRM2 (serine/arginine repetitive matrix 2)
- JUN (Jun proto-oncogene, AP-1 transcription factor subunit)
- EGR1 (early growth response 1)
- PRRC2C (proline rich coiled-coil 2C)
- SEPTIN9 (septin 9)
- TSC22D1 (TSC22 domain family member 1)
- FOS (Fos proto-oncogene, AP-1 transcription factor subunit)
- RTN4 (reticulon 4)
- HSP90AA1 (heat shock protein 90 alpha family class A member 1)
- UACA (uveal autoantigen with coiled-coil domains and ankyrin repeats)
- ABTB2 (ankyrin repeat and BTB domain containing 2)
- RABGEF1 (RAB guanine nucleotide exchange factor 1)
- CALU (calumenin)
- RCAN1 (regulator of calcineurin 1)
- SLK (STE20 like kinase)
- CRYBG3 (crystallin beta-gamma domain containing 3)
- SPTBN1 (spectrin beta, non-erythrocytic 1)
- CHD1 (chromodomain helicase DNA binding protein 1)
- PLOD2 (procollagen-lysine,2-oxoglutarate 5-dioxygenase 2)
- WASL (WASP like actin nucleation promoting factor)
- YWHAG (tyrosine 3-monooxygenase/tryptophan 5-monooxygenase activation protein gamma)
- PARVB (parvin beta)
- HNRNPC (heterogeneous nuclear ribonucleoprotein C)
- HNRNPU (heterogeneous nuclear ribonucleoprotein U)
- JMJD1C (jumonji domain containing 1C)
- CTNND1 (catenin delta 1)
- EIF3A (eukaryotic translation initiation factor 3 subunit A)
- IVNS1ABP (influenza virus NS1A binding protein)

Decreased expression (100):
- GAPDH (glyceraldehyde-3-phosphate dehydrogenase)
- HSPA5 (heat shock protein family A (Hsp70) member 5)
- ERO1A (endoplasmic reticulum oxidoreductase 1 alpha)
- FN1 (fibronectin 1)
- MAGI2 (membrane associated guanylate kinase, WW and PDZ domain containing 2)
- DCT (dopachrome tautomerase)
- IMMP2L (inner mitochondrial membrane peptidase subunit 2)
- SERPINE2 (serpin family E member 2)
- RBMS3 (RNA binding motif single stranded interacting protein 3)
- MKLN1 (muskelin 1)
- TMEM123 (transmembrane protein 123)
- NLGN1 (neuroligin 1)
- GDF15 (growth differentiation factor 15)
- NAV3 (neuron navigator 3)
- HIF1A (hypoxia inducible factor 1 subunit alpha)
- RBPJ (recombination signal binding protein for immunoglobulin kappa J region)
- HMCN1 (hemicentin 1)
- SNTB1 (syntrophin beta 1)
- SLC25A36 (solute carrier family 25 member 36)
- CD74 (CD74 molecule)
- VIM (vimentin)
- CHSY1 (chondroitin sulfate synthase 1)
- CDK14 (cyclin dependent kinase 14)
- PGK1 (phosphoglycerate kinase 1)
- PKM (pyruvate kinase M1/2)
- CDC73 (cell division cycle 73)
- RFX7 (regulatory factor X7)
- RNF24 (ring finger protein 24)
- TNFRSF19 (TNF receptor superfamily member 19)
- MACROD2 (mono-ADP ribosylhydrolase 2)
- TRIM2 (tripartite motif containing 2)
- NDRG1 (N-myc downstream regulated 1)
- EGLN1 (egl-9 family hypoxia inducible factor 1)
- PTTG1IP (PTTG1 interacting protein)
- GNAS (GNAS complex locus)
- VGF (VGF nerve growth factor inducible)
- PTPRJ (protein tyrosine phosphatase receptor type J)
- VDAC1 (voltage dependent anion channel 1)
- FBXL7 (F-box and leucine rich repeat protein 7)
- SCFD2 (sec1 family domain containing 2)
- EHBP1 (EH domain binding protein 1)
- PDE10A (phosphodiesterase 10A)
- NAMPT (nicotinamide phosphoribosyltransferase)
- CTSD (cathepsin D)
- NRCAM (neuronal cell adhesion molecule)
- MDM2 (MDM2 proto-oncogene)
- NBAS (NBAS subunit of NRZ tethering complex)
- RPLP1 (ribosomal protein lateral stalk subunit P1)
- KMT2E (lysine methyltransferase 2E (inactive))
- REV3L (REV3 like, DNA directed polymerase zeta catalytic subunit)
- PDIA3 (protein disulfide isomerase family A member 3)
- RNF145 (ring finger protein 145)
- SOX5 (SRY-box transcription factor 5)
- INSIG1 (insulin induced gene 1)
- TANC2 (tetratricopeptide repeat, ankyrin repeat and coiled-coil containing 2)
- KCNQ5 (potassium voltage-gated channel subfamily Q member 5)
- GULP1 (GULP PTB domain containing engulfment adaptor 1)
- S100A6 (S100 calcium binding protein A6)
- MARK3 (microtubule affinity regulating kinase 3)
- TMSB10 (thymosin beta 10)
- A2M (alpha-2-macroglobulin)
- IL1RAPL1 (interleukin 1 receptor accessory protein like 1)
- WDR45B (WD repeat domain 45B)
- PHF21A (PHD finger protein 21A)
- NUP58 (nucleoporin 58)
- PAN3 (poly(A) specific ribonuclease subunit PAN3)
- IER3 (immediate early response 3)
- GHR (growth hormone receptor)
- FHIT (fragile histidine triad diadenosine triphosphatase)
- CPEB2 (cytoplasmic polyadenylation element binding protein 2)
- MAML3 (mastermind like transcriptional coactivator 3)
- CNOT2 (CCR4-NOT transcription complex subunit 2)
- PLCB1 (phospholipase C beta 1)
- PAFAH1B1 (platelet activating factor acetylhydrolase 1b regulatory subunit 1)
- ZNF292 (zinc finger protein 292)
- SSH1 (slingshot protein phosphatase 1)
- SCARB1 (scavenger receptor class B member 1)
- MEIS2 (Meis homeobox 2)
- COL1A2 (collagen type I alpha 2 chain)
- SEMA5A (semaphorin 5A)
- INPP4B (inositol polyphosphate-4-phosphatase type II B)
- NHSL1 (NHS like 1)
- MOXD1 (monooxygenase DBH like 1)
- EPS8 (EGFR pathway substrate 8, signaling adaptor)
- PDE4B (phosphodiesterase 4B)
- ZNF704 (zinc finger protein 704)
- PDPK1 (3-phosphoinositide dependent protein kinase 1)
- LRAT (lecithin retinol acyltransferase)
- BNC2 (basonuclin zinc finger protein 2)
- TBL1XR1 (TBL1X/Y related 1)
- LNPK (lunapark, ER junction formation factor)
- FIP1L1 (factor interacting with PAPOLA and CPSF1)
- RHEB (Ras homolog, mTORC1 binding)
- CD109 (CD109 molecule)
- PABPC1 (poly(A) binding protein cytoplasmic 1)
- HSPB1 (heat shock protein family B (small) member 1)
- LSAMP (limbic system associated membrane protein)
- BSG (basigin (Ok blood group))
- SCD (stearoyl-CoA desaturase)
- CFAP20DC (CFAP20 domain containing)

Gene list: Goserelin (acetate)_C32
Goserelin (acetate) perturbation in C32 cell line (Tahoe Therapeutics)
